# Burkholderia pseudomallei_mouse_Spleen_GSE61106_microbe:288

Organism: Mus musculus
Source: Enrichr library Microbe Perturbations from GEO
Set type: genes differentially expressed after infection
Resource: http://www.ncbi.nlm.nih.gov/geo/

Up-regulated or higher (383):
Rbpms2, Ccl6, Nfu1, Fndc5, Rnf212, Coxfa4l3, Reg3a, Tfe3, Git1, Me1, Ltf, 1810009J06Rik, Tns4, Aoah, Nlgn2, Timp1, C130050O18Rik, Iigp1b, Lfng, Emilin2, Mblac1, Isg20, Pdcd1, Abhd5, Spta1,
Ttc38, Gm9895, Xist, St3gal4, Klhdc3, Rspry1, Zcchc14, Tfdp2, Plxnb1, Fbxo36, Xk, Slc30a10, Apol8, Dbp, Cct2, Gp5, Chac1, Ppp1r1a, Pnp2, Dgat1, Spaca6, Dgat2, Lmna, Rasgrp4, Nnmt,
Selp, Samd14, St3gal5, Gm10002, Pik3r6, Nfe2, Gkn1, Oasl2, Bdh2, Myo1f, Slc16a10, Gm19845, Lrrc25, Sfrp1, Rbp1, Flywch1, Mboat2, Hp, Anxa1, Ywhag, Tonsl, F2rl2, Hagh, Scnn1a, Gfod2,
BC034090, Nrgn, Hk3, Noct, Metap2, Cyp2e1, Atg9a, Batf2, Itga2b, Mmp16, Gadd45a, Gm7367, Mgst3, LOC102632284, Zfp667, Trp53bp1, Fam110c, Hcar2, Mpo, Rab36, Serp2, Phlda3, Fancg, Cldn13, Kcne4,
9930012K11Rik, Mkrn1, Fam181b, Mgst1, Adgrg3, Klra2, 1700018A04Rik, Mss51, Cd276, Pwwp2b, S100a9, Cab39l, Per3, Ankmy2, Gkn2, Clec4d, Alox5ap, Elane, Zfp449, Pglyrp1, Podnl1, 4933407I08Rik, Csf2ra, Gata2, Ube2c,
Gm2027, Plp1, Mtmr4, Cldn1, Cstdc4, Khdc3, 4930533K18Rik, Msl3, Ppbp, Flot1, Ca11, Ifitm6, Cd177, Thbs1, Sult1c2, Ighg1, Tgtp1, Lrg1, Gpr35, Brca1, Gbp7, Chi3l1, Dsn1, Chil3, Icam4,
Fam131b, Fpr2, BC030307, Smg5, Lockd, H1f0, Gbp2b, Tmem140, Znrf1, A130038J17Rik, Ltbr, Gnaz, Usp21, Samd1, Rab3il1, Trem3, Gata6, Ubtd1, F2, Pidd1, Sox6, Ear4, Gm16867, Rasa4, Ackr1,
Fcgr4, Gp1bb, Gm9902, Hbq1a, Optn, Slc1a4, Ifrd2, Cdhr5, Ncoa3, Ms4a6d, Clec4a1, Ackr5, Dhrs11, Cpeb1, Calhm6, Naga, Irgm2, Qprt, Epx, Adcy9, Mybphl, Podxl, Tmem44, Pcyt1a, Tnfrsf12a,
Slc14a1, Fahd1, Ms4a3, Pdzk1ip1, Neurl1a, Ubd, Cdhr1, Ush1g, Prtn3, Gng11, Camp, C6, Ptgis, Enho, Nhsl2, Asf1b, Rnase4, Aars1, Retnlg, Hyal1, F13a1, Tmem114, Micall2, Lypd6b, Popdc2,
Lcn2, Cdca5, Tmem119, Neil3, Slc2a4, Btnl10, Serpina3g, Sec14l2, Parp12, Frmd4b, Gm6551, Slc35f6, Sall2, Camk2g, Lrrn1, Ccrl2, Pnma1, Gpd1, Cimip2b, 2900079J23Rik, Tmcc2, Orm1, Rgcc, Rfc3, Inka1,
Skp2, Rhd, Itih4, Gp9, Fgl2, Prg2, Sprr1a, Hbq1b, Ap5b1, Rem1, Jcad, Gmps, Ackr3, Sack1d, Rom1, Slc39a1, 4930550C14Rik, Cdkl3, Scgb1a1, Nr1d1, Slc30a2, Naprt, Nxpe2, Smox, Wars1,
Mocs1, H2bc12, Plekhn1, Inhba, Katnal1, Aox3, D930027P08Rik, Blvrb, Mmp9, Xdh, Slc25a23, Hk1, Rnf122, Pls1, Ypel4, Pi16, LOC102639841, Gprasp2, Cplx2, Tmem35a, Sftpd, B230322F03Rik, F10, Mtmr3, Txnrd2,
Anxa2, Csgalnact1, 1700020L24Rik, Mylpf, Slc27a1, Pf4, Hmga2-ps1, Nckap5l, Foxq1, F5, Tlcd1, Nacad, Grap2, Mapk13, Zfhx3, Ctsg, Ociad2, U2af1l4, Gpr160, Zbtb3, Arg2, Pcyt1b, Mgp, Bcl10, Saa3,
Ankrd13d, Rn18s, Spata21, Csf3r, Gpr33, Mybpc2, Tuba4a, Fcgr3, Cd300ld, Serpina3b, Fech, Ube4a, Ppp1r3d, Adora2b, Socs3, Rflnb, Snca, Gpat2, Gmppb, Tlr11, Ltb4r1, F830031D20Rik, Mxd3, Hipk1, Itpripl2,
Fn3k, Gvin-ps2, Hyal3, Saa1, LOC432459, 1700012O15Rik, Cdkn1a, Ubash3a, Tnfrsf17, Gpr88, Aqp3, Gp6, Smg9, Ier3, Slc25a37, Rsph3a, Pcbd1, Rec114, Proca1, Cyb561, Erich2, Apol10b, Rai14, Acsl1, Fgd3,
Trim58, Chil4, Rep15, Cass4, Reg2, Zfp1, Tmx1, Rsad2

Down-regulated or lower (216):
Akap19, Spaca9, 1700048O20Rik, 1810028F09Rik, Prss3b, Spmip4, Lbhd2, Acp5, Acyp2, Adgre4, Aicda, Akr1cl, Amy2a5, Ano1, Apoa1, Apoa2, Apoc3, Aqp12, Arg1, Asic1, Samtor, Bcl2a1d, Bfsp2, Bicra, Bok,
Btg2, C030032G21Rik, C1qtnf2, C8b, Ca3, Cabp2, Camk2b, Card11, Cbr2, Ccl8, Ccn1, Cd209b, Cd7, Cdo1, Cel, Cela1, Cela2a, Cetn2, Chst2, Cldn12, Cnpy3, Colq, Cox6a2, Cpa1, Cpa2,
Cpb1, Cpne4, Crem, Crybg3, Ctrb1, Ctrc, Ctrl, Ctsk, Cuzd1, Cxcl13, Cxcl2, Cxcr5, Appbp2os, Ddx25, Dennd5a, Dmbt1, Dusp2, Dusp5, Eepd1, Egr2, Eif4a2, Ercc6l2, Fam184b, Fcer2a, Fcmr,
Fcna, Fgfbp3, Fos, Foxs1, Frat1, Gad1, Gal, Gdf15, Prss3l, Gm14964, Gm5409, Prss1l, Plac9, Gp2, Gpr132, Gpr137b, Gpr137c, Grap, Gsta4, H2-DMb2, H2-M2, H2-Ob, H60a, Havcr1, Hbegf,
Hmgcs2, Hspa12b, Igfals, Il1a, Il2rb, Il4i1, Ins1, Itsn2, Kank2, Kirrel2, Klk1, Klk1b4, Klk1b5, Klra1, Klra20, Klra4, Klra7, Klri2, Krt23, Lhpp, Lyz1, Madcam1, Magohb, Mapk12, Marco,
Mcoln2, Mcoln3, Mef2b, Ms4a8a, Msc, Mup2, Mup3, Mx2, Mylip, Nfya, Nmrk1, Noxo1, Nr2c1, Ntn5, Nup54, Oosp2, P3h2, Pcnx1, Pdk4, Phlpp1, Pla2g1b, Pld2, Plekha3, Pnlip,
Pnliprp1, Pnliprp2, Pou2af1, Prkag2, Prkar1b, Prss2, Prss3, Try5, Prss50, Ptprcap, Pxdc1, Ifi213, Rasl11a, Rb1cc1, Rbpjl, Rcc2, Rgs1, Rgs4, Rhbdf2, Ric1, Rnase1, Rpusd1, Rrad, Rtl6, Scrn2,
Serpina1d, Siglec1, Siglecg, Siglech, Slain1, Slc15a2, Mup1, Sostdc1, Spink1, Spon2, Spty2d1, Srpk3, Stard6, Stat4, Stom, Sumo3, Sycn, Syk, Tcf21, Tff2, Tgif1, Timm22, Tmem203, Tmem82, Tnfrsf13b,
Trcg1, Trnp1, Trp53i13, Trp53rkb, Try10, Try4, Ttr, Vsig4, Xlr4a, Reg1, Zfp11, Zfp457, Zfp566, Zfp58, Zfp764, Zg16, Znhit6

Study: GSE61106
